# Menin Cko Mll-Af9 Transformed GSE117933 1

Organism: Mus musculus
Source: Enrichr library RNAseq Automatic GEO Signatures Mouse
Set type: genes differentially expressed between conditions of a GEO RNA-seq study

Up-regulated or higher (250):
0610030E20Rik, 4930438A08Rik, Abcd2, Abhd5, Abr, Abtb1, Acox3, Acp3, Acsl1, Actn1, Actr3, Adpgk, Agpat2, Agtrap, Alcam, Aldh2, Alox5, Als2cl, Ankrd44, Anxa1, Anxa3, Anxa5, Aoah, Arap3, Arhgap4,
Arhgdib, Arrb2, Arsb, Atp2a3, Atp6v0c, B4galt4, BC100530, Bin3, C3, C5ar1, Camp, Ccdc125, Ccl6, Cd177, Cd24a, Cd300a, Cd300lf, Cd63, Ceacam1, Cebpe, Ces1d, Cftr, Chil3, Chst11, Chst15,
Cited2, Ckap4, Clec12a, Cnn2, Coro1a, Csf3r, Cst7, Cstdc4, Scp2, Cxcr4, Cyba, Cybb, Cyfip2, Cyp11a1, Cytip, Desi1, Dgat2, Dock9, Dok2, Dram1, Dstn, Entpd5, Ets1, Exoc6, Fam107b,
Far2, Fcgr2b, Ffar2, Fmo5, G0s2, Gfi1, Ggta1, Gjb3, Glrx, Glt1d1, Gpr160, Gpx3, Grk2, Gvin3, Hacd2, Hip1r, Hk3, Hmgn2, Hsd11b1, Hvcn1, Id2, Igfbp4, Ighm, Igsf6, Ikbke,
Il18rap, IL1F9, Il1r2, Il1rl2, Il1rn, Irak3, Itgal, Itgam, Itgb2, Itgb2l, Jdp2, Kctd12, Mpp1, Lbh, Lcn2, Lilrb4a, Lin28a, Lipg, Lsp1, Lta4h, Ltb4r1, Ltf, Ly6a2, Ly6c2, Lyst,
Lyz2, Man1c1, Map3k9, Mapk13, Marcksl1, Marveld1, Mcemp1, Megf9, Mgl2, Mgll, Mgst1, Mgst2, Mogat2, Mpeg1, Mpo, Mreg, Ms4a3, Msrb1, Mtmr3, Mxd1, Myl10, Myl12b, Myo1d, Ncf1, Ncf4,
Ndrg2, Nedd9, Neurl3, Nfam1, Nfkbia, Ngp, Nkg7, Nlrc4, Olfm4, Olfml2b, Pcyox1, Pde2a, Pfkfb4, Pgd, Pglyrp1, Pik3r5, Pilrb2, Pak1, Plcb2, Plekho2, Pnp, Pnpla7, Ppm1m, Ppp1cb, Pram1,
Prdx5, Prkcb, Prom1, Prss57, Prtn3, Ptgs1, Ptk2b, Pxylp1, Pygl, Rab32, Rac2, Rcsd1, Rflnb, Rnaset2b, Rogdi, S100a8, S100a9, Sema4a, Sla, Septin1, Septin5, Sft2d2, Spp1, Sh2b1, Sh3kbp1,
Shc1, Sirpa, Gda, Slc28a2, Slc2a3, Slc38a6, Slc39a2, Slc40a1, Slc66a2, Slc71a2, Slco4a1, Slfn2, Sp140, Sqor, St14, St3gal1, St6galnac1, Stap2, Stfa1, Stfa2l1, Stk26, Sun2, Syk, Syne1, Tbc1d20,
Tbc1d8, Tcirg1, Tiam1, Tkt, Tmed3, Tmem154, Tmem216, Tmsb4x, Tmx4, Tnfaip2, Tnfrsf1b, Tnfrsf26, Tnfsf13, Trem3, Treml6, Trp53inp1, Tspan2, Ttc21a, Tuba8, Vamp8, Vcam1, Vsir, Wfdc21, Ypel5, Zmpste24

Down-regulated or lower (250):
Abhd17b, Acat1, Aff2, Agpat3, AI314180, Ak4, Aldoc, Apoc2, App, Arid1b, Arid2, Asph, Atp8b2, B4galt5, Bag2, Baz1a, Baz2b, Bmpr1a, Bnip3, Ca12, Cand2, Cat, Ccm2l, Ccr2, Cd302,
Cd34, Cd44, Cd93, Cdk17, Cdkn2c, Cenpv, Cgnl1, Chd3, Chd9, Chsy1, Cisd1, Clec2i, Clic4, Clip1, Clstn1, Cluh, Crim1, Ctsc, Ctsg, Cttn, Cysltr1, Dcun1d1, Degs1, Dlc1, Dnajc10,
Dnajc25, Dusp3, Eaf1, Egln1, Egln3, Eif1a, Eif3c, Eif4e3, Elf1, Elovl6, Emilin2, Epb41l2, Erbin, Faf1, Fbxl2, Fcho2, Fndc3a, Fndc3b, Foxp1, Fth1, Fubp1, Fut8, Galnt7, Gapdh, Gart,
Glipr1, Glra3, Gnl2, Golm1, Gpatch4, Grhpr, Grwd1, Gsn, H2-DMa, Hacd1, Hip1, Hnrnpa1, Hoxa10, Hoxa11, Hoxa3, Hoxa5, Hoxa9, Hp1bp3, Hpgd, Hspd1, Hsph1, Icam1, Ifih1, Igsf8, Il17ra,
Il2rg, Ipo4, Irf8, Itga6, Itgb5, Itpr3, Jmjd1c, Kank2, Kcnq5, Klhl2, Klhl5, Lamc1, Ldha, Lgals1, Lman1, Lmo2, Lpxn, Lratd2, Lrrc8c, Macroh2a1, Man1a, Map4, Mef2c, Meis1, Men1,
Mgat5, Mif, Mpnd, Mrpl16, mt-Nd1, mt-Nd2, Mtap, Mtfr2, Mthfd1l, Muc13, Mybbp1a, Myef2, Mylk, Nat10, Nebl, Neto2, Nfil3, Noc2l, Nol6, Nolc1, Nop2, Nop56, Npm1, Nsmaf, Nt5dc2,
Nucleolin, Odc1, Ogdhl, P4ha1, P4ha2, Parp8, Pbx3, Pcdh7, Pcdhgc3, Pclaf, Pdcd4, Pde3b, Pde7a, Pdk1, Pecam1, Peg10, Pfkl, Pfkm, Pfkp, Pgam1, Pgk1, Phtf2, Pkm, Plekhh2, Pogk,
Ppp1r3b, Prdx1, Prkar2b, Prkd3, Prmt5, Psat1, Psmb8, Pura, Tns1, Rbpms2, Reep3, Rere, Rhoj, Rnf157, Rrbp1, Runx2, Satb2, Scd1, Scd2, Selenbp1, Sell, Sgk3, Sh3glb1, Six1, Slc16a3,
Slc1a4, Slc22a3, Slc25a4, Slc2a1, Slc39a10, Slc39a14, Slc7a1, Slc7a5, Lat2, Slfn9, Slpi, Smim14, Smyd5, Snx25, Sod2, Spire1, Srm, Srxn1, Ssbp2, Ssr1, St8sia4, Stam, Stau2, Stc2, Sting1,
Tbl2, Me1, Tcf4, Tcp1, Tgfbr3, Thbd, Tifab, Tmem109, Tmem156, Tnpo1, Tpi1, Tpm4, Trim44, Tsc22d2, Ttc21b, Tuba1b, Tubb5, Txndc5, Ugt1a7c, Umps, Vim, Vps13c, Wnk1, Ybx3, Zeb2

Study: GSE117933
